# Nafamostat (mesylate)_MIA PaCa-2

Organism: Homo sapiens
Source: Harmonizome dataset Tahoe Therapeutics Tahoe 100M Perturbation Atlas
Set type: drug perturbation
Association: gene-drug perturbation associations by differential expression of gene following drug perturbation
Measurement: gene expression by RNA-seq

Nafamostat (mesylate) perturbation in MIA PaCa-2 cell line (Tahoe Therapeutics)

Increased expression (100):
TXNRD1, ERRFI1, VIM, RAI1, TM4SF1, SLC4A7, SLC38A2, ERO1A, EEF2, GPRC5A, EZR, MACF1, CENPF, SCD, WWTR1, TMEM41B, RTN4, ASAP1, GPAT3, SLC20A1, EREG, PABPC1, MKI67, JMJD1C, GAPDH,
RPL4, TRIP12, YWHAG, ARHGAP5, IGF2BP3, KMT2E, PHLDB2, HSP90AB1, PTPN12, EIF1, UAP1, CAPRIN2, ITGB1, ASAP2, EMP1, TFPI, ZFP36L1, UPP1, ANGPTL4, IGF2BP2, BIRC3, LOC112694756, RB1CC1, SRRM2, RAP2B,
CAPN2, DYNC1H1, ADAM17, ZEB1, ATP2B4, EIF4H, UACA, TOP2A, AHNAK, PRRC2C, EGR1, TNFRSF10B, CSNK1A1, SMURF2, NPM1, USP34, SPRED2, BCAR3, KPNA4, CDCP1, ANXA1, SPRY4, SHC1, PARP4, EIF4G1,
PYGB, DNTTIP1, CEP170, ARHGAP29, JUN, HJURP, GSK3B, CXCL8, ZMYND8, HOOK2, RPS18, MINDY2, PHLDA1, CANX, IPO7, UBR4, PRRC2B, XPO1, WDR26, PRKRIP1, NCAPD2, TNFRSF6B, CKAP5, SOCS6, CTNNA1

Decreased expression (100):
- TP63 (tumor protein p63)
- PTMA (prothymosin alpha)
- CADM2 (cell adhesion molecule 2)
- TMSB10 (thymosin beta 10)
- DST (dystonin)
- SEMA3A (semaphorin 3A)
- NFAT5 (nuclear factor of activated T cells 5)
- ZDHHC14 (zDHHC palmitoyltransferase 14)
- CD44 (CD44 molecule (IN blood group))
- TNS3 (tensin 3)
- GBE1 (1,4-alpha-glucan branching enzyme 1)
- IMMP2L (inner mitochondrial membrane peptidase subunit 2)
- DPYD (dihydropyrimidine dehydrogenase)
- FTL (ferritin light chain)
- RNF213 (ring finger protein 213)
- RPL35A (ribosomal protein L35a)
- EPHA4 (EPH receptor A4)
- HLA-B (major histocompatibility complex, class I, B)
- PRELID2 (PRELI domain containing 2)
- SEMA3C (semaphorin 3C)
- DDX60L (DExD/H-box 60 like)
- EFNA5 (ephrin A5)
- IL1RAPL1 (interleukin 1 receptor accessory protein like 1)
- SP100 (SP100 nuclear body protein)
- HSPA5 (heat shock protein family A (Hsp70) member 5)
- PTK2 (protein tyrosine kinase 2)
- TSC22D1 (TSC22 domain family member 1)
- EXOC4 (exocyst complex component 4)
- DLG1 (discs large MAGUK scaffold protein 1)
- PARP14 (poly(ADP-ribose) polymerase family member 14)
- CSMD3 (CUB and Sushi multiple domains 3)
- LPP (LIM domain containing preferred translocation partner in lipoma)
- WARS1 (tryptophanyl-tRNA synthetase 1)
- RPL36 (ribosomal protein L36)
- IFIH1 (interferon induced with helicase C domain 1)
- RPS19 (ribosomal protein S19)
- HDAC9 (histone deacetylase 9)
- RAD51B (RAD51 paralog B)
- GNGT1 (G protein subunit gamma transducin 1)
- MT2A (metallothionein 2A)
- RPL37A (ribosomal protein L37a)
- RPS8 (ribosomal protein S8)
- AEBP2 (AE binding protein 2)
- CFAP299 (cilia and flagella associated protein 299)
- ZC3HAV1 (zinc finger CCCH-type containing, antiviral 1)
- WSB1 (WD repeat and SOCS box containing 1)
- RASSF8 (Ras association domain family member 8)
- RPL31 (ribosomal protein L31)
- RPS3 (ribosomal protein S3)
- RAB7A (RAB7A, member RAS oncogene family)
- INTS6 (integrator complex subunit 6)
- PIAS2 (protein inhibitor of activated STAT 2)
- EHBP1 (EH domain binding protein 1)
- EIF2AK2 (eukaryotic translation initiation factor 2 alpha kinase 2)
- ZSWIM6 (zinc finger SWIM-type containing 6)
- OGDH (oxoglutarate dehydrogenase)
- B2M (beta-2-microglobulin)
- PLSCR1 (phospholipid scramblase 1)
- GNAS (GNAS complex locus)
- MGAT5 (alpha-1,6-mannosylglycoprotein 6-beta-N-acetylglucosaminyltransferase)
- KCNMA1 (potassium calcium-activated channel subfamily M alpha 1)
- FNDC3B (fibronectin type III domain containing 3B)
- DPH6 (diphthamine biosynthesis 6)
- PDE10A (phosphodiesterase 10A)
- MYOF (myoferlin)
- OGT (O-linked N-acetylglucosamine (GlcNAc) transferase)
- TIMP2 (TIMP metallopeptidase inhibitor 2)
- S100A9 (S100 calcium binding protein A9)
- HSP90B1 (heat shock protein 90 beta family member 1)
- RIGI (RNA sensor RIG-I)
- SLC39A10 (solute carrier family 39 member 10)
- RPLP1 (ribosomal protein lateral stalk subunit P1)
- ISG15 (ISG15 ubiquitin like modifier)
- RPL19 (ribosomal protein L19)
- IFITM1 (interferon induced transmembrane protein 1)
- RPS29 (ribosomal protein S29)
- POTEF (POTE ankyrin domain family member F)
- EGFR (epidermal growth factor receptor)
- TPT1 (tumor protein, translationally-controlled 1)
- WDR27 (WD repeat domain 27)
- SMCHD1 (structural maintenance of chromosomes flexible hinge domain containing 1)
- INPP4B (inositol polyphosphate-4-phosphatase type II B)
- TPRG1 (tumor protein p63 regulated 1)
- SLCO1B3-SLCO1B7 (SLCO1B3-SLCO1B7 readthrough)
- SLC25A37 (solute carrier family 25 member 37)
- KDM4B (lysine demethylase 4B)
- P4HA1 (prolyl 4-hydroxylase subunit alpha 1)
- DENND1A (DENN domain containing 1A)
- TTC28 (tetratricopeptide repeat domain 28)
- HNRNPC (heterogeneous nuclear ribonucleoprotein C)
- TTC3 (tetratricopeptide repeat domain 3)
- DNER (delta/notch like EGF repeat containing)
- MBD5 (methyl-CpG binding domain protein 5)
- HNRNPH1 (heterogeneous nuclear ribonucleoprotein H1)
- SMYD3 (SET and MYND domain containing 3)
- RPS24 (ribosomal protein S24)
- DENND5B (DENN domain containing 5B)
- ANKIB1 (ankyrin repeat and IBR domain containing 1)
- CUX1 (cut like homeobox 1)
- RPL35 (ribosomal protein L35)
